Screen: Germline gene silencing factors in Mouse Embryonic Stem Cell
Species: Mus musculus
Database: BioGRID ORCS
Description: KO of the hit gene led to increased expression of germline genes suggesting the gene normally functions in silencing of germline gene expression|Authors used a cell line expressing GFP under the control of the endogenous promoter of the germline gene Dazl as a reporter and assayed for increased GFP expression
Cells: Mouse Embryonic Stem Cell (Embryonic Cell Line)
Setup: Timecourse, 10 Days
Phenotype: protein/peptide accumulation
Library: Brie (mouse) (CRISPRn, knockout, Cas9)
Format: Pool, phenotype screen
Genes scored: 19673
Analysis: MaGeCK
Hit criterion: Score.1 (p-Value) < 0.005
Study: Al Adhami H (2023), PMID 36772830

Hits (126):
- Mga (MAX gene associated): p-Value 2.52e-07
- Rif1 (replication timing regulatory factor 1): p-Value 2.52e-07
- Max (Max protein): p-Value 2.52e-07
- E2f6 (E2F transcription factor 6): p-Value 2.52e-07
- Dnmt1 (DNA methyltransferase 1): p-Value 2.52e-07
- Usp7 (ubiquitin specific peptidase 7): p-Value 7.55e-07
- Gnb1l (guanine nucleotide binding protein (G protein), beta polypeptide 1-like): p-Value 4.28e-06
- Kdm5c (lysine demethylase 5C): p-Value 9.31e-06
- Pcgf6 (polycomb group ring finger 6): p-Value 1.59e-05
- Tfdp1 (transcription factor Dp 1): p-Value 2.29e-05
- Cops3 (COP9 signalosome subunit 3): p-Value 9.03e-05
- Serpina9 (serine (or cysteine) peptidase inhibitor, clade A (alpha-1 antiproteinase, antitrypsin), member 9): p-Value 9.39e-05
- H3f3b (H3.3 histone B): p-Value 0.0001
- Sfswap (splicing factor SWAP): p-Value 0.000141
- Rnf2 (ring finger protein 2): p-Value 0.000142
- Naa25 (N(alpha)-acetyltransferase 25, NatB auxiliary subunit): p-Value 0.000147
- Ccnd3 (cyclin D3): p-Value 0.000152
- Dohh (deoxyhypusine hydroxylase/monooxygenase): p-Value 0.000178
- Ehmt2 (euchromatic histone lysine N-methyltransferase 2): p-Value 0.000181
- Ahcy (S-adenosylhomocysteine hydrolase): p-Value 0.000188
- Rara (retinoic acid receptor, alpha): p-Value 0.000207
- Cdc25a (cell division cycle 25A): p-Value 0.000234
- Adat1 (adenosine deaminase, tRNA-specific 1): p-Value 0.000324
- Cuedc2 (CUE domain containing 2): p-Value 0.00034
- Nptx2 (neuronal pentraxin 2): p-Value 0.000355
- Rybp (RING1 and YY1 binding protein): p-Value 0.000392
- Ehmt1 (euchromatic histone methyltransferase 1): p-Value 0.00049
- Chchd2l2 (coiled-coil-helix-coiled-coil-helix domain containing 2 like 2): p-Value 0.000518
- Spinkl (serine protease inhibitor, Kazal type-like): p-Value 0.000555
- Wnt2 (WNT family member 2): p-Value 0.00078
- Elf4 (E74 like ETS transcription factor 4): p-Value 0.000801
- P4htm (prolyl 4-hydroxylase, transmembrane (endoplasmic reticulum)): p-Value 0.000809
- Ccndbp1 (cyclin D-type binding-protein 1): p-Value 0.00087
- Optc (opticin): p-Value 0.000911
- Uhrf1 (ubiquitin-like, containing PHD and RING finger domains, 1): p-Value 0.00106
- Or14j5 (olfactory receptor family 14 subfamily J member 5): p-Value 0.00119
- Chp1 (calcineurin-like EF hand protein 1): p-Value 0.0013
- Or8k16 (olfactory receptor family 8 subfamily K member 16): p-Value 0.00131
- Agtpbp1 (ATP/GTP binding protein 1): p-Value 0.00133
- Crabp2 (cellular retinoic acid binding protein II): p-Value 0.00133
- Ei24 (etoposide induced 2.4 mRNA): p-Value 0.0014
- Otp (orthopedia homeobox): p-Value 0.00141
- Dcp2 (decapping mRNA 2): p-Value 0.00149
- Arap2 (ArfGAP with RhoGAP domain, ankyrin repeat and PH domain 2): p-Value 0.00156
- Pes1 (pescadillo ribosomal biogenesis factor 1): p-Value 0.00159
- Zbtb10 (zinc finger and BTB domain containing 10): p-Value 0.00161
- Meaf6 (MYST/Esa1-associated factor 6): p-Value 0.00167
- Htr1a (5-hydroxytryptamine (serotonin) receptor 1A): p-Value 0.00169
- Chst7 (carbohydrate sulfotransferase 7): p-Value 0.00171
- Il20 (interleukin 20): p-Value 0.00177
- Zfp593 (zinc finger protein 593): p-Value 0.00178
- Cnot8 (CCR4-NOT transcription complex, subunit 8): p-Value 0.00186
- Plekhg6 (pleckstrin homology and RhoGEF domain containing G6): p-Value 0.00189
- Tsen54 (tRNA splicing endonuclease subunit 54): p-Value 0.00192
- Ints2 (integrator complex subunit 2): p-Value 0.00204
- H2-M3 (histocompatibility 2, M region locus 3): p-Value 0.00206
- Rgcc (regulator of cell cycle): p-Value 0.00211
- Lyz1 (lysozyme 1): p-Value 0.00213
- Zfp281 (zinc finger protein 281): p-Value 0.00215
- Bag4 (BCL2-associated athanogene 4): p-Value 0.00217
- Mettl14 (methyltransferase 14, N6-adenosine-methyltransferase subunit): p-Value 0.00223
- Wfdc9 (WAP four-disulfide core domain 9): p-Value 0.00223
- Tppp3 (tubulin polymerization-promoting protein family member 3): p-Value 0.00223
- Spag1 (sperm associated antigen 1): p-Value 0.00228
- Nucleolin (nucleolin multifunctional protein): p-Value 0.00241
- Foxn2 (forkhead box N2): p-Value 0.00246
- Susd3 (sushi domain containing 3): p-Value 0.00248
- Zfp711 (zinc finger protein 711): p-Value 0.00253
- H3c10 (H3 clustered histone 10): p-Value 0.00256
- Or8k30 (olfactory receptor family 8 subfamily K member 30): p-Value 0.00257
- Dmtf1l (cyclin D binding myb like transcription factor 1 like): p-Value 0.00259
- Cmas (cytidine monophospho-N-acetylneuraminic acid synthetase): p-Value 0.00261
- LTO1 (ABCE maturation factor): p-Value 0.00269
- Egr4 (early growth response 4): p-Value 0.00276
- Oip5 (Opa interacting protein 5): p-Value 0.00283
- Naa20 (N(alpha)-acetyltransferase 20, NatB catalytic subunit): p-Value 0.00297
- Pgap1 (post-GPI attachment to proteins 1): p-Value 0.00298
- Or4a76 (olfactory receptor family 4 subfamily A member 76): p-Value 0.00301
- Tafa4 (TAFA chemokine like family member 4): p-Value 0.00309
- Hacd3 (3-hydroxyacyl-CoA dehydratase 3): p-Value 0.00312
- Ces1a (carboxylesterase 1A): p-Value 0.00312
- E2f4 (E2F transcription factor 4): p-Value 0.00314
- Fryl (FRY like transcription coactivator): p-Value 0.00318
- Zfp879 (zinc finger protein 879): p-Value 0.00319
- Syn1 (synapsin I): p-Value 0.0032
- Sdc2 (syndecan 2): p-Value 0.00322
- Erh (ERH mRNA splicing and mitosis factor): p-Value 0.00325
- H3c8 (H3 clustered histone 8): p-Value 0.00334
- Wfs1 (wolframin ER transmembrane glycoprotein): p-Value 0.00347
- Ndufs1 (NADH:ubiquinone oxidoreductase core subunit S1): p-Value 0.00349
- Zfp462 (zinc finger protein 462): p-Value 0.00351
- Aaas (achalasia, adrenocortical insufficiency, alacrimia): p-Value 0.00353
- Syngap1 (synaptic Ras GTPase activating protein 1 homolog (rat)): p-Value 0.00356
- Nudt16l2 (nudix hydrolase 16 like 2): p-Value 0.00365
- Tsku (tsukushi, small leucine rich proteoglycan): p-Value 0.00365
- Btbd1 (BTB domain containing 1): p-Value 0.00367
- Ifna6 (interferon alpha 6): p-Value 0.00371
- Myof (myoferlin): p-Value 0.00377
- Ccdc116 (coiled-coil domain containing 116): p-Value 0.00382
- Fech (ferrochelatase): p-Value 0.00383
- 1700018B08Rik (RIKEN cDNA 1700018B08 gene): p-Value 0.00387
- Ddx42 (DEAD box helicase 42): p-Value 0.00394
- Or5h23 (olfactory receptor family 5 subfamily H member 23): p-Value 0.00403
- Tmem221 (transmembrane protein 221): p-Value 0.00404
- Mrto4 (mRNA turnover 4, ribosome maturation factor): p-Value 0.00408
- Lamp5 (lysosomal-associated membrane protein family, member 5): p-Value 0.00413
- Or4z4 (olfactory receptor family 4 subfamily Z member 4): p-Value 0.00415
- Sod1 (superoxide dismutase 1, soluble): p-Value 0.00423
- Capn8 (calpain 8): p-Value 0.00424
- Afg3l1 (AFG3-like AAA ATPase 1): p-Value 0.00424
- Tspan10 (tetraspanin 10): p-Value 0.00436
- Ccdc24 (coiled-coil domain containing 24): p-Value 0.00436
- Or5b116 (olfactory receptor family 5 subfamily B member 116): p-Value 0.00443
- Myc (Myc proto-oncogene, bHLH transcription factor): p-Value 0.00445
- Vmn2r100 (vomeronasal 2, receptor 100): p-Value 0.00451
- Or8c15 (olfactory receptor family 8 subfamily C member 15): p-Value 0.00453
- Or52s6 (olfactory receptor family 52 subfamily S member 6): p-Value 0.00456
- Hspa12a (heat shock protein family A (Hsp70) member 12A): p-Value 0.00464
- Preb (prolactin regulatory element binding): p-Value 0.00475
- Sgsm3 (small G protein signaling modulator 3): p-Value 0.00476
- Srrm4 (serine/arginine repetitive matrix 4): p-Value 0.00479
- Smarca1 (SNF2 related chromatin remodeling ATPase 1): p-Value 0.00482
- Or5d14 (olfactory receptor family 5 subfamily D member 14): p-Value 0.00488
- Amotl2 (angiomotin-like 2): p-Value 0.00489
- Nus1 (NUS1 dehydrodolichyl diphosphate synthase subunit): p-Value 0.00493
- Tec (tec protein tyrosine kinase): p-Value 0.005
